Organism: Homo sapiens
Source: Enrichr library RummaGEO DrugPerturbations 2025
Set type: genes differentially expressed after treatment with a drug or compound
Resource: https://rummageo.com/

Up-regulated or higher (985):
ATCAY, TDRD5, KRT8, CDK1, FKBP5, CERCAM, MND1, CYFIP2, TFDP1, SNRNP40, SSRP1, LGI3, BORA, SS18L2, RPRM, CENPV, MMP16, BNIP3, SFI1, UXT, CCDC110, TPD52, NREP, INHBA, ILF2,
TLCD3B, CPNE2, LTBP3, QKI, PCOLCE2, PRELP, SEPTIN8, RNASEH2B, CDC20, CACNG4, AAMDC, OR2L13, PITPNC1, NCAPH, GPC4, RDH14, SRRM4, CHRM4, ASCL1, KRT80, CDC25B, PPP1R3G, FAM222B, CA8, KYAT1,
SLC20A1, AURKB, ADGRB1, FARP1, FN1, LRATD1, MDC1, ZNF789, ADCYAP1, CSF1, RSAD2, CHAF1A, HMGB1, PLXND1, BUB1, HNRNPA2B1, FANCA, SUN1, RANBP1, S1PR3, PLEKHA8, SLC43A1, VEGFA, TMEM106C, ARID1A,
ILDR2, BTG1, LINGO1, SGCB, VCX3A, GART, PDCL2, NAPB, GINS1, AFF3, PTCH1, CYP1B1, SOX21, LARS1, NSD2, PRMT1, CNTFR, KLHL2, CDK5RAP2, SHISA7, HADH, NRCAM, CCDC88A, CEP85, SSX2IP,
KCNN2, PHF21A, OSBPL3, CEP128, DARS2, BTN3A2, H2AZ1, BRWD3, ATP2B3, CCDC184, KIF22, CMKLR2, SAAL1, KIF20A, ZNF722, NUP205, RAD23A, LMOD1, NCAPD2, LDLRAD3, DYRK3, FRAS1, GFI1, PLEKHG2, ESPL1,
ENOPH1, RTKN2, TCF7L2, STK40, NPTX1, ABHD1, RFC3, ARPP21, KRT7, STK17B, QPCT, CDC42EP4, DFFA, AMZ2, USP28, ZNF853, CXXC4, FOXK1, CMSS1, RTN4RL2, H2AX, ATRAID, NPY2R, SRSF3, PRICKLE3,
UCK2, ADCY8, TACC3, NR4A1, CENPO, IMPACT, MCM10, ZC3HAV1L, SFPQ, LPGAT1, CACNA2D4, CNOT6L, WDR35, MUSK, RUMY1, COL5A2, LHFPL3, ACADL, DDX50, KIF11, ITGA2B, LOXL3, POTEF, HECW1, WDR27,
CKS1B, VDAC2, DIPK2A, TRANK1, BSPRY, SACK1D, GAN, AIG1, MPZ, PBX1, AMIGO2, SUCNR1, RAB33B, YPEL4, TAMALIN, PFKFB3, RASGRP2, TEX19, HES7, CDC50B, SEPTIN3, TBC1D3, PTPRJ, MTLN, CPA4,
FEN1, TBX3, FOXRED1, ANKS6, GGH, HMGN2, SHCBP1, TRAF5, HMG20B, TMPRSS2, EPHB2, TSHZ1, SEZ6, RNF168, DPYSL5, SGCZ, STMN1, C18orf54, ELOVL2, NRN1, ACHE, ORC6, RTTN, RBM33, PAH,
YY1, PARM1, ACSF2, NMRK1, NAP1L3, SLC1A1, PRPS2, CDCA2, NDUFC2, TGFB1, LARP1, CAMTA1, KIAA1549, FLVCR1, RIMS4, AMHR2, TIFA, TLCD4, KATNAL2, CLDND1, SCARA3, CGGBP1, CCKBR, MRGBP, BTG3,
SMC6, OTUD1, HOOK2, FLNC, NRF1, ZNF689, TMEM178B, USP37, DOCK9, TMEM107, LRRCC1, NCAPG, DBF4B, EEIG2, SRD5A3, SEMA5B, INTS6L, TYMS, CSF2RB, ATP1A4, NPAS1, TSKU, PTCHD1, BCL2, ATP1A3,
MSI2, AHCYL1, CHRNA4, CKAP2, DCHS1, PDZD4, PDIA6, EGLN1, GABPB2, SHMT1, TMA16, PDGFC, CEP72, GINS4, ZNF492, KDM1B, AKAP1, BOLL, TCEA3, TNS4, TMEM45A, HASPIN, TRIM59, UBE2D3, NPRL3,
LDHA, DUS2, SLC9B2, UBE2C, HNRNPK, PPIH, XKR7, MYEOV, DCPS, BLTP3A, H6PD, CMTM1, MOCOS, EMX1, ENDOD1, KIF2C, UBE2T, TRPS1, DIAPH3, GULP1, NLRP4, SLC7A1, CAMK4, RWDD1, RAB31,
PRKX, JAZF1, RAD21, PTPRG, GRID2, BAHCC1, GJD3, CKS2, SPIDR, DZIP1L, SNAPIN, TRAP1, MROH2A, SKA1, DTD1, TRAPPC9, ANLN, VANGL1, ACOT7, PRKG1, DNAH2, PDPK1, DNMT1, CMC2, KPNA2,
CCDC85A, NEK2, GTSE1, CD109, E2F8, ARHGEF10, SEC22C, SRGAP2B, MTHFD1L, HDGFL3, SLC47A1, CPSF3, C14orf93, KCNK12, MAD2L1, ARHGEF25, RAB12, NBPF15, TRIM14, ZNF367, GRK6, MYADM, MPHOSPH6, RELL1, PRELID2,
LSM10, BBS7, FAIM2, WWC1, ZIC3, TPM4, TMTC1, CTSB, TOMM5, GRSF1, GTF3A, RDM1, SOD3, RADX, SYNE2, CCDC90B, CENPM, ZNF121, FYN, CBX2, RTN3, MYLK, BIRC5, ARHGEF39, ADRB2,
CACYBP, KCNS3, ADAM23, TRIB3, GPSM2, COASY, NRGN, SOBP, TMX4, E2F2, GPD2, DSCAM, YWHAQ, TRMT11, TNFSF4, ZWINT, APP, HNRNPU, LAMC1, SSX2, FOS, MPP2, PTTG1, SLC7A11, HIP1,
ANKH, RFC4, GDNF, TESMIN, PRKD3, CRLF1, MYORG, SLITRK5, GAS2L3, SRSF7, LRR1, MED12L, BHLHE40, RIMKLA, DBI, RNF144A, LGALS1, ANKRD40, TGFB3, KRT81, ALDH1L1, PRSS23, H3-3B, FANCD2, PKN1,
TSBP1, ALDH3A2, PPP3CB, ENOSF1, SERPINE2, TIAL1, FOXN3, CNTROB, VMP1, CRTAC1, FAF1, BRD4, SLC6A8, RNF152, MAML3, EXOC3L1, CFDP1, GTF3C4, CBX1, ST3GAL1, H2AZ2, PPFIA4, SHISAL2A, DEPDC1B, LMO4,
ARHGEF17, FGD1, C4orf46, CRKL, NUCKS1, UGT2B11, P4HA2, INTS4, RBL1, TUB, KCNB1, WNT7B, DYNC2H1, SLITRK2, RCOR2, MCUB, SLC1A4, SMOX, BECN2, ASMTL, CMBL, CENPF, CDC45, TXNL4A, B4GALNT1,
ATF4, RASEF, AURKA, GRIN3A, KDELR1, C21orf91, CCM2, SRRM2, NAV1, KAT14, GPCPD1, PFKFB4, CACNA2D2, MBNL3, TNFRSF13C, MELK, NAF1, NASP, CCNF, GLYATL1, GRIP2, PRR11, GREB1, DHDDS, CORO2A,
CISD2, ITGA2, NPHP4, HNRNPA1, DPYD, TDRP, ADGRA3, TBX6, ZNF366, HHATL, ERGIC1, UROS, MYBL1, CPT1A, OTUD4, TBX1, PIMREG, NAMPT, TOX, RACGAP1, ZIC1, IFTAP, MAP1B, PROSER3, PYGO1,
GABBR1, RNF24, IFIH1, GEN1, SET, ODF2, MED30, STARD8, NAALADL2, ACOD1, IHO1, EPHA3, ARHGAP36, IFITM2, BASP1, DPYSL3, KATNA1, LAPTM4A, KCNQ5, FAM89A, FOXM1, ST3GAL5, EMP2, YBX2, GIPC3,
SMIM11, CDH6, RNF26, LRRC37A3, LRP11, ACBD6, ACBD7, SF1, PRDM13, LGI2, KRT1, TSEN15, WWTR1, PBK, RBP7, TRIT1, NKTR, EIF1, OSTC, TIMELESS, PSRC1, LRFN2, TP53I11, MMP17, FABP5,
AS3MT, POLA1, NELL2, POU6F1, FKBP9, CCSAP, POGZ, SLC41A3, SLC7A5, PTMA, LONP1, AGBL5, EPDR1, NLGN1, PLK1, ACTL6A, IAH1, SRSF4, HMGB2, POLR2D, MGME1, KCNMA1, NDE1, CENPH, OSGEPL1,
MAPT, ZNF827, STIL, GPHN, BCL6, ADO, PCNA, SPRY4, POLE2, CFAP58, SLC29A1, ABCC1, MYO19, TULP3, ARL6IP6, EZH2, FTSJ1, MYBL2, HENMT1, MZT1, CKAP2L, FBXO45, ITPR3, DUSP4, FTH1,
KLF11, RNF185, SLC39A8, CEBPB, CFAP61, USP48, DLGAP3, ANP32B, KDM1A, ASB13, CGREF1, JPH1, DEPDC1, AREG, TCEAL2, PLOD1, TMSB10, KRT18, CHST11, BMP6, CFAP300, PEX5L, BUB3, DPYSL2, MCM7,
EPB41L1, KIF14, ANK1, ELAVL1, POU2F1, SV2A, CPOX, CNIH4, MBLAC2, BACE1, FLG, TOP2A, ZNF300, AMACR, PHF21B, ALPK1, PCMT1, ENO2, NDUFC1, BCL11A, HSD17B4, CCDC71L, CLSTN3, MEX3C, SLC2A1,
HEXB, CDK2, TBX18, OGFRL1, RGS14, GOLT1A, AK7, TOX4, MIDEAS, KCNK1, ZNF98, POMGNT2, CYP2U1, SEC14L4, PCDH11X, CSRNP2, MYLK2, ARHGEF2, GSTA4, MNX1, GALNT17, MTHFD1, MYC, USP46, IL27RA,
ANKRD33, CEMIP, MSL2, DOC2A, TCF20, RSPO4, CRACD, ZGRF1, TSLP, NCAPG2, CARM1, SMC1A, TRAIP, BICD2, NRARP, RUMY4, ATP1B1, PGK1, ECT2, GNAI3, SPX, TCF19, HNRNPA3, FMNL1, RNF157,
HSDL1, CCNA2, DCLK1, DCK, FUT8, SUSD2, CTDNEP1, RPA3, MTMR11, PKN3, GSTM3, TUBB, ASNS, TNFRSF10D, NT5DC2, ZNF512, CLIC4, PSMC3IP, RRM2, SH3PXD2B, PALD1, CMPK2, LEFTY1, THSD1, NDUFAB1,
ALK, ADGRG6, MCM3, CRIM1, RBBP7, NCEH1, TXN2, SPRY1, BLMH, DNAAF3, SLC37A4, PHGDH, TMEM237, PIANP, CCM2L, HNRNPDL, GAGE12J, NMNAT2, FBL, INSR, NUDT6, TICRR, PSPH, SPAG5, ZNF32,
CPSF4, EDA, TNNC1, CELF4, ATXN1, ZBTB10, FOSB, MDFIC, ANP32E, WDR17, KDM3A, KLF9, SPC24, ADA, BMP1, MUTYH, GSTM4, STAC, CDCA7, SLC25A15, KIF18A, KCNC1, REXO5, DBNDD2, NIBAN1,
PMAIP1, CCNB1, MTHFD2, MARCHF4, KRT86, RNASEH2A, NMU, GNPDA1, KCNAB2, FCGBP, APOLD1, MRPS23, THBS1, CYP26B1, BRI3BP, EME1, REEP4, PAX1, CDH23, COX7C, TCERG1, GCLC, SNTG1, YEATS2, SGCE,
PRPH2, SLC4A8, ULK4, WDR62, PCK2, DPY19L3, AMOT, EGR1, POC1A, FRS3, NSMAF, ADRA1A, NOM1, SH3BP1, C21orf58, KCTD3, SNAP91, THRB, SNAP25, ENC1, ARSJ, PPP3CA, NRSN1, MAPRE1, IGF1,
CHRNA5, KIF26B, NEURL1B, PLA2G12A, ANK2, NQO1, ADM, PSIP1, PRKCG, TRIM10, SEC14L3, NR1D2, SEMA4D, STIP1, CENPA, RNF150, IPO9, RUMY2, NRM, CEBPG, MTCL2, NAGA, NANP, TIMM21, HNRNPUL1,
PM20D1, TPX2, YARS1, SLC25A21, CENPL, DNMT3B, GINS2, GNG10, KIF13A, FANCC, LACTB2, PNMA2, CEP63, KIFC1, PTGFRN, MYH10, PTK7, ZBTB25, MCMBP, DAXX, SLC16A10, PLPP2, SMC4, INCENP, BCORL1,
DOT1L, KIF15, SLC5A5, RNF169, OAS3, ZNF395, SRSF1, CEP250, C2orf81, DOCK6, CHRNA3, GNG4, MKI67, MRPL11, TIPE1, LMNB1, ZNF93, ANXA5, MSH2, NEFH, TENT5C, CDCA4, IQGAP3, RND3, CDKN3,
NUP210, PRSS22, HPSE, SMYD3, NDC1, ENO1, LCN10, PAICS, DHTKD1, SCRN1, GNAZ, MRPL48, LONRF2, ZNF727, ZNF672, TBL1XR1, KAT8, LOX, ALOXE3, FYCO1, MTR, CIP2A, CMIP, CDC42EP1, NCAPD3,
C9orf40, SNX31, PLK4, SLC16A1, TUBA1B, PAX5, FAM216A, CDCA8, SCD5, ACSL6

Down-regulated or lower (1003):
ETNK1, PLPP5, TMEM45B, H2BC5, H2BC12, EID1, P4HB, CXCL13, ETFA, CALR, GSTK1, PEX19, UGT1A1, TRIM36, CD24, CELF3, FKBP1A, MLLT3, DMXL2, RAMP1, PINLYP, ISCU, MINDY2, SH3RF1, BAZ2A,
GPRIN3, LIN7A, SELENOS, SLC9D1, PCCB, TXNDC11, MUC13, TMEM242, RPL4, MCL1, ATP8A1, FLRT3, RFX5, BMF, APOH, LAMP1, INCA1, PSMD6, HIVEP1, CDK2AP1, TP53INP2, CABLES1, LYPLA2, SIAH3, ANKRD29,
FAXDC2, TM7SF3, RRP12, PCDH10, THUMPD1, PDHB, SMPDL3A, CADPS2, RNF25, NT5C2, NOSTRIN, ABHD4, MAFB, GOLT1B, EIF2AK4, PKP1, TOX4, KIAA0319L, ARMCX5, LUZP1, APIP, PI3, MIMS2, RSU1, DHRS3,
FXYD3, RHOB, EMC7, TUSC2, TMEM87A, USP22, RABIF, SCARB1, RNF34, MLXIPL, UTRN, IGF1R, ANK3, SMARCD1, ZBTB40, PINK1, TMEFF2, RNF11, GJB2, KLHL3, ATP8B2, PRKCZ, EDA2R, H2AC25, DENND5B,
WHAMM, MYO1D, METTL9, AP1M2, KANSL2, ELL2, PRRT1B, PIAS1, MRPS11, KRTAP11-1, SLC19A2, C2CD2, LLPH, TMTC2, SPRYD4, FICD, TSC22D1, DOK6, SEC11A, TMT1A, PCDHGA5, PDCD7, RNF130, LMBR1, AGFG1,
QSOX1, CAMKK2, NR1H4, PLEKHB2, HGD, SEMA4A, GBE1, VPS39, PIP4K2C, TSPAN19, PSD3, HAPLN1, ALCAM, FGD4, MPC2, UNC13B, TMEM254, SLC31A2, PCDHA10, ERLIN2, ADPGK, SQSTM1, CHORDC1, RERE, PFKFB2,
RASSF8, PKM, NSF, UBL3, PCYOX1, SNX1, CENPN, DDOST, KIAA0513, TOR1B, APH1B, CRTC1, EZR, TMEM8B, ACY3, SMOC1, TPPP3, NFU1, ZNF493, C5, PRDX2, ACSL1, STARD10, CNTD1, NXF2,
CREBL2, PMEL, RABEP2, SLC5A8, PPFIBP1, GPAT2, ZNF552, SIRPB2, ARMCX3, AHCYL2, MICU2, OAZ3, CALCOCO1, HOMER2, CITED2, VAT1, CTSD, EIF3A, PITPNA, SCD, PBLD, NTN4, ZNF229, ZNF45, PDZRN3,
TDRD9, MAPK4, C9orf78, PRR13, BLTP3B, DSCAM, POF1B, SCAMP2, RAB11A, SPATA20, MFSD1, KLRD1, FBXO22, ATP6V0A2, SMPD1, TMBIM1, DCTN2, LRP6, BCL2L14, TMED2, DKK1, RAB14, RBM27, TSG101, TSPAN1,
CD2AP, ARHGEF10L, ATP5MC2, PRKCD, SERINC3, SOAT1, HERPUD1, RNF103, SECISBP2L, SRPRA, MKLN1, WASHC4, TOM1L2, AKT1S1, RNF144B, C1orf115, KLKB1, PLA2G4F, SPINT1, RETREG1, TENM1, MAOA, EGFL7, TOLLIP, EPS8,
EVL, SMIM29, ABI1, KCNC4, PRKAB1, OTULINL, MVK, MYO10, SLC6A4, PLEKHM1, VWA7, CDK7, CCDC32, EHD4, EEF1G, PLK3, LYSMD4, ARL2BP, NAAA, ZNF385A, POTEC, SLC35D3, IDH1, H2BC4, QARS1,
RTF1, BLNK, AKAIN1, PXMP4, PTK2B, TIGAR, HEBP1, USP54, TAF13, CAPRIN2, UBAP1L, TMCO1, SESN1, EML1, COPA, GABARAPL1, SNAP23, CABP4, JMJD7, FNBP1, OXER1, NDFIP2, SEMA3E, SSTR1, CPED1,
TMEM9B, ZNF776, FZD5, PLPP3, ATG13, USP30, PMPCB, PRKAA2, CFAP69, HGSNAT, GNA12, SLC43A2, MYLIP, PAPSS1, ABHD10, TMPRSS11F, ZNF701, LITAF, PRMT2, NLRP4, GABARAP, NOTCH2, CCND1, CPPED1, SLC44A2,
FGF13, CDK14, HEATR3, BLZF1, CIB1, KIF12, SLC22A3, DUSP16, TENT5A, MCTP2, PRR15L, GZMB, KDM5A, NCOA4, CD82, VSTM2A, RTCA, GJA1, KATNIP, SEC24A, MAP3K5, HMGCS1, MCF2, CASP9, ANP32A,
CYP51A1, GM2A, LIMA1, HSPA1A, KLB, IQCN, CHGA, BBS1, TRIAP1, PCMTD2, ING4, TTC19, P2RY4, MFSD6, ACADS, GUCY2D, TOM1, DYNLL1, FBXO28, ARF4, NFS1, SLFN12, EHBP1L1, SEC61A1, MIGA1,
WSB2, TMEM59, ETV6, IVD, FBXO38, SORD, ENG, ATP6V0A1, VPS33A, C1orf116, TM7SF2, CRISP3, RAB25, NOX5, SLC25A17, PPP1R7, PPIB, MEP1A, DHCR24, ACACA, DLGAP4, CDKN1B, PLA2G7, EIF2B2, LONP2,
MYO1B, PLEKHA6, H2BC21, DOCK2, TBCE, TAPBP, TACSTD2, B4GALNT3, SCG3, MON1B, AKR1C3, MAPK6, DNAJC3, PDE4D, EDC3, ORMDL2, MISP, SLC12A2, GOLGA3, GNS, EFCAB14, TINAGL1, NRIP2, CLPB, VRK3,
POP5, TTC39A, ZNF609, DENND2D, OSBPL10, TPM1, GP2, SGMS2, ANO4, FECH, CNKSR1, TRIB1, PDXDC1, RBM19, BLCAP, EHF, AQP3, ANAPC16, MVP, ATP6AP2, ADIPOR2, AKR1B10, FGFR3, SLU7, RAMAC,
PEBP1, SIN3B, CTNNA1, SDR16C5, POLR3B, TBATA, BKGD, TNFRSF10B, CNPY2, APPL2, CACNA2D1, HACD3, NXPE3, ATP8B1, SLC22A23, YAP1, GLG1, KCNN4, IL17RD, ABTB2, FBF1, TADA2B, LIPH, FMOD, MLEC,
ERRFI1, LUM, TCAF1, KCTD10, SLC16A5, UACA, CDH17, ZFHX3, RAB18, GPR37, PPP2R5B, F11R, PRKAG1, RSL24D1, KLF6, BIK, TNFSF15, SDK1, VMA22, BORCS7, CLTCL1, SCIN, TNFRSF21, PLCD4, RER1,
MYO1A, TBX2, ELF5, SLC30A4, SYT4, YPEL2, CERS4, FAM111B, STK38L, CAPN2, MYO6, TMBIM6, SORBS1, LRRIQ1, CLIC3, RPL3, P2RX4, ZPR1, TSPAN3, LNX2, DDX27, ZNF592, COL28A1, SIDT2, RNF41,
TP53BP1, COL4A5, TUSC3, ATF5, TUBA1A, MSMB, STIM1, FTL, PRSS8, MAP3K9, SPINK1, UBE2J1, MAT1A, TUFT1, SYTL2, H2AC6, TUBB2A, OSBPL8, MEF2A, NR2F2, ADAM10, AK4, ERG28, DIP2B, PERP,
TBC1D30, MYO5C, SLC13A1, A1CF, SDE2, EIF2B1, LEF1, PTPN21, ABLIM3, LEMD3, IDI1, TMEM92, DCTN5, SRPRB, IFNLR1, CSMD1, FBXO25, NSMF, SREBF1, AZGP1, ACP3, FOXA3, SLC35D1, CTNND1, EPS8L2,
ZIC5, GPRASP2, SLC38A1, FYB1, TMEM181, TMCO4, NHEJ1, DHDDS, FTSJ3, ICA1, PI4KB, PRSS21, MXD4, RPS17, INPP5A, AAGAB, FRY, KCNH6, SMAD3, ATP6V1A, POLG2, ALPK3, SLC25A42, C1orf50, RETSAT,
STAT6, H3C7, SRGAP1, MCCC1, CERT1, AFF1, ARSD, SFTPA2, PFDN5, RNF225, EEF1A1, CLU, PTPRK, DCAF12L2, GPR35, LPAR3, STAT3, CCNDBP1, SLC30A1, MAGED2, CREG1, ACAD10, JUP, RIMS1, TPRG1L,
TP53INP1, ANO7, AGPAT3, TOB1, NUP214, SQOR, DENND11, KLHL24, OPHN1, ATF7, MLIP, FDFT1, EGLN3, LAMB1, SH3BP4, GPD1L, MARCKS, ARFGEF3, MDK, SEMA6A, SPOCK2, SLC25A16, TMEM135, C12orf43, ERBB4,
FBXO8, TPCN1, SLC20A2, SNX27, RAB21, ZNF322, LPIN2, RCAN2, TM9SF3, SEC24C, RPS27L, ENTPD4, MARCKSL1, CCNE1, NEO1, YBEY, CCPG1, ACSS2, INSM2, CLPX, EPN3, SOX5, ISLR2, WASHC2C, WDR3,
AKAP9, VAMP7, ABAT, MGST1, SLC35D2, SLC35A1, BRPF3, EPHX1, SKIC8, ATOSA, BMP2, MTMR3, PIK3R3, IGFBP5, MICAL1, TUBA4A, TRIM5, AMFR, SLC7A2, ADAM9, SAR1B, VIL1, SMIM10L1, CDHR1, PLXNA2,
UFC1, SOAT2, INPP5K, RSPH3, IQGAP2, ATP6V0D1, BPHL, FNDC3A, TDRD6, TSPYL1, TMEM230, ZMYM3, FOLH1, LASP1, EEF2, PM20D2, IKZF4, VLDLR, BMPR1B, ALG10B, MOB3B, PSME4, SPOCK1, LDLR, STARD4,
SPATA13, ERBB2, ATP6V1G1, SUSD6, GLTP, PSMC2, COQ6, ARRDC4, ANAPC7, SIK3, RNASEL, SERPINB1, GHR, GAS2, CROT, CPEB4, GSTT1, BECN1, CCR7, SPAG1, ZNF276, NFKBIZ, KREMEN1, SPG11, LTA4H,
SLC38A2, ACD, NECAP1, UBL4A, IP6K2, ITPRID2, ERCC6, DUSP6, CCNG1, ENTPD7, SERINC5, TMEM62, SH3BGRL3, NTPCR, CD9, SLC45A3, FBLIM1, FGD6, AASS, RDH11, UGT2B4, SHROOM3, IGBP1, STAT2, SLC9A7,
RAB5B, RNASE4, SERP1, KIF20B, MTERF2, TOR1AIP1, CMTM6, CTSA, PLBD2, UBE4B, BORCS5, MLXIP, TMEM87B, PDCD4, STYK1, RRM2B, ZG16B, TRAFD1, SCEL, NEDD4L, NPNT, GOLM1, CNKSR3, AGR2, CEMIP2,
PDIA4, SIPA1L2, MED10, NOL6, DPP3, HMGCS2, EXOC7, ADRA2A, TRIM26, CTR9, GPAT4, DERA, SLC60A1, MAPKAPK3, LPCAT3, KIF21A, SCUBE2, MAP1LC3A, RNF10, BATF, BCL11B, GTF3C1, PHLDA1, PEX26, PPP1R10,
HIF1A, HMGCR, GTF2H2, FOXO3, ACER2, MMAB, ZMAT3, SLC30A10, ANO5, VPS18, RAB6D, PDHX, OS9, SRP19, MAN2B2, MID1IP1, RHOC, JAKMIP2, SPPL2A, ARRB1, PCDHGC3, NBPF19, AAK1, HECTD3, CUL4B,
MINDY3, SYVN1, CYP2C8, RPLP0, EMC3, AACS, PTPN14, NGRN, PHLDB2, MPP3, H2AC11, ATP2B1, HSD11B2, NT5DC1, CFAP126, MPZL1, HLA-DMB, SUOX, AWAT1, MYBPC1, CHPT1, ECI2, MAP7, GRID1, PHETA2,
FAM219B, ELAPOR1, CCT2, DHRS1, ANTXR1, MAPK13, RASSF3, SERPINB6, USP43, RAB30, TMEM245, LACTB, TRIP4, ZNF641, ABHD2, SMARCA2, MTARC1, CCN2, OSTM1, HBP1, EIF4B, KDM5B, MAP4K4, RFTN1, PPTC7,
NSDHL, GOLGA2, MAP2K1, RAB3GAP1, C12orf75, DUSP3, SYNRG, TCTA, NIBAN2, MROH6, MESD, TNFRSF11B, DMXL1, CYB5D1, ALDH1A3, YARS2, NPY4R2, CLMN, SLC9A2, SRFBP1, M6PR, MFGE8, MAP2K6, DUSP10, CDC42SE1,
TSPYL4, ARHGAP42, ACE, TMEM127, RAB3D, WDR37, TTPAL, MON2, LPXN, NBPF1, ABCC5, NOP2, STIMATE, VPS25, HEXA, ANXA4, DENND4A, VTCN1, CDPF1, TSPAN8, ACLY, BUB1B-PAK6, SYCP2, HSPA5, PDZD11,
TMEM41B, PHF12, ZNF582, RNF103-CHMP3, ACOX1, CYP39A1, MYH15, EPHA1, ZNF622, DPP4, RELN, TAX1BP1, TC2N, BBS4, PCYT2, VPS53, UTP18, ZNF778, FOXN4, KLHL31, APELA, ARHGEF38, TIMP1, SRP14, UBE3A,
DDB1, PTPN1, VCP, RTCB, NRAS, USP15, LRRC57, HSPA2, COPZ1, GUCY1A1, UBE2H, GLMP, PHGDH, H2AC19, ABCG2, SREBF2, FAM111A, PKIB, GC, SELENOP, COA3, CHMP1B, PAWR, H1-2, GRAMD2B,
NRBP2, REG4, PLD3

Set: GSE203362 0 V 1 ENZALUTAMIDE HUMAN
Study: GSE203362
